CHD3
Homo sapiens, Harmonizome dataset LINCS L1000 CMAP CRISPR Knockout Consensus Signatures

chromodomain helicase DNA binding protein 3. This gene encodes a member of the CHD family of proteins which are characterized by the presence of chromo (chromatin organization modifier) domains and SNF2-related helicase/ATPase domains. This protein is one of the components of a histone deacetylase complex referred to as the Mi-2/NuRD complex which participates in the remodeling of chromatin by deacetylating histones. Chromatin remodeling is essential for many processes including transcription. Autoantibodies against this protein are found in a subset of patients with dermatomyositis. Three alternatively spliced transcripts encoding different isoforms have been described. [provided by RefSeq, Jul 2008] (NCBI Entrez Gene Database, 1107)

Link: https://ncbi.nlm.nih.gov/gene/1107
Set type: gene perturbation
Association: gene-gene associations by differential expression of gene A following perturbation of gene B
Measurement: gene expression by L1000 assay

Increased expression (249):
CXCL8, HSPA1A, LTF, SERPINA1, S100A7, S100A9, CNTN1, S100A8, MAFB, ALCAM, DAXX, GABRP, KYNU, VNN1, SERPINB2, THBS1, EFEMP1, CSTA, RGCC, CD14, PI3, VCAN, S100P, SLPI, CXCL2,
CRIP1, COCH, CLU, KRT15, ANXA1, ALDH1A1, KRT19, BAG3, S100A10, PLAUR, KLK10, TUBB2A, CHN1, BAZ1A, SCGB2A1, KRT13, DKK1, SHTN1, SERPINA5, MAP4K4, ID1, GALNT3, SERPINB1, PPP3CA, PITX1,
FGB, DDIT3, AGPS, KRT5, SAMSN1, CAST, PLBD1, CDC42, RASSF2, PITPNC1, SAT1, CCL20, UGT2B28, C5AR1, SERPINB9, CALB1, KDELR3, GPM6B, RGS2, ABCC5, GLIPR1, MCL1, CLDN10, CD55, TM4SF1,
KLK11, RIPK2, PIP4K2A, BID, GZMA, NELL2, ERP44, LCN2, PTCH1, GASK1B, LY96, SPRR3, IL1RN, NMU, DEFB1, ADCY7, CLEC2B, STXBP2, SERPINF1, RELN, GRIA2, COL3A1, MUC5AC, MMP7, VAV3,
CCDC6, RAD23B, PEG3, ZNF395, SEL1L3, DSG3, LAPTM4B, G3BP2, SERPINA6, DDX11, CLDND1, GZMK, SFRP1, MAGEA3, ANXA2P2, PLCB3, PHLDA1, CFI, EZR, RPS26, MBNL2, EIF5, MT1F, SLC2A1, LUM,
MAN2A1, IKBKE, HAT1, MMP11, NPL, WNT5A, TMPRSS4, ARL4A, TNFRSF1B, PMAIP1, FPR1, OLFML3, DRC9, MARCKS, KRT6A, FXR1, AQP3, SPATA2L, TACSTD2, KLRB1, MGP, GZMB, AHNAK, CSRP3, PRKCQ,
ARID4A, P4HA2, HSPA8, ROBO1, LGALS13, EYA2, TNFSF10, HIRA, MDK, SELENBP1, VNN2, SNCAIP, ERBIN, UXT, MMD, MAL, NMRK1, ACTR2, MKNK2, UQCRH, CTSS, MSMB, SEC62, AZIN1, PCSK5,
RELB, TFPI, TAGLN2, ZFP36L1, FGG, GSTA1, HSPH1, ATF3, LMBRD1, COL11A1, TNFAIP3, SCEL, AHNAK2, EVI2A, PRF1, ANO1, FCER1G, SEMA3A, BIRC3, WDR7, HNMT, DHRS9, CTTN, PIR, CDKN2C,
LTBP1, ARHGAP26, AQP9, IRF1, CCNA1, TPST2, MUC5B, ANXA2, FMO1, ATXN1, PRRG1, HSPE1, CYTIP, PRKCA, POU2AF1, LEFTY1, BCAS1, CTNNB1, RREB1, TSPAN1, MAPK1IP1L, RGS1, TMEM35A, S100A2, LYZ,
KMO, CD53, CCNA2, COG7, IL15RA, MPPED2, MAFF, HACD3, TGM2, BPHL, GALNT12, SLC5A6, CDC42SE1, COL21A1, FCN1, AKR1B10, KRT6B, SPDEF, STOM, EREG, DNAJC10, CNTNAP2, STXBP6, UBE2D1

Decreased expression (249):
IFIT1, GPX3, IFI6, ISG15, OAS1, NPTX2, IFI44L, APOD, LY6E, FGFR1, GPNMB, CD9, MCOLN1, SPINK2, LDOC1, RPS4Y1, DHRS2, HERC5, MX1, BCAT2, SORBS3, SPRY1, IFIT3, CFD, BAMBI,
H1-0, COMP, RSAD2, ETV5, PLVAP, OAS3, IFI44, HOXC6, PLA2G2A, PROM1, TPM2, HERC6, MYB, RAB32, MN1, LTBP2, TTC39A, EGFL7, AURKB, HOOK2, PACSIN2, ARHGEF10, SPRED2, IRF9, CCND2,
ARHGAP29, EML3, PRPF4, LIMA1, CXCL14, SMTN, ARNT2, DNAJA3, XAF1, SNX7, SPOCK1, POSTN, PILRB, PRUNE2, CEP15, ELN, TMEM106C, REG3A, PKM, TRIB3, FBLN2, MEOX2, CILP, LST1, CYFIP2,
FIS1, TNFAIP6, PFKL, TNS1, RAB21, FXYD2, C1QTNF3, MBOAT7, CD320, ITGA7, GNG12, SUB1, NOVA1, CTBP2, RAD51AP1, PPP1R3C, PKD2, MPRIP, PLPP1, SERPING1, IRF7, BST2, GAMT, ME3, THBS4,
ZNF91, MFAP5, IFI35, SHMT1, KDM3A, RAPSN, OAS2, ATP5F1D, EIF5A, MMP2, YEATS4, INSR, AKR7A2, RXYLT1, MAP7, ATN1, ACADVL, PXDN, SKIC8, VEGFB, KRT20, PFKM, PIH1D1, CCN3, TENT5A,
NOTCH2NLA, HYOU1, NPY, CHRDL1, PDLIM7, YWHAE, LIPE, ACAT2, RIGI, SPINT2, NR2F6, GSTM3, COL4A3, RERE, SOD3, SLC25A14, WDR13, SLIT1, CDC42BPB, SLC39A6, ERG, KDM5D, QDPR, MYL5, ITGB1BP1,
CREB1, ALAS1, LACTB2, RAB8A, COL4A2, THY1, UBE2M, ITGBL1, GPAA1, DDX60, MYCL, DAB2, SCAND1, SHCBP1, RET, PCP4, ADGRF5, ABCA2, PDGFRL, DEPTOR, TBC1D31, TBC1D16, SRM, RBBP8, SASH1,
SPATA20, SMYD3, PTP4A3, DCAF15, DNTT, QTRT1, CSF3R, PITX3, DAPK1, MBL2, PIN1, FZD7, UCHL1, GDF15, TIAM1, CHEK1, HHEX, PPDPF, DSE, CNOT3, USP22, ADA, SLC3A1, COPS7A, ZNF580,
PIMREG, ACTN4, AGRN, GET3, HMGB1, HPN, B4GALT6, NFATC3, SIGLEC15, TTC19, PAN2, HMG20B, NETO2, JUP, YBX3, BCHE, FZD2, E2F8, LONP1, FBXO2, RBM8A, RGS5, DMPK, GAREM1, FKBP8,
CALR, UBR7, MSL1, FASN, BSPRY, CDK5RAP3, SLC25A6, FSD1, NPDC1, ASMTL, TM7SF2, TLE2, DHCR7, MAEA, SCRIB, PAFAH1B1, SH3BGRL, PINK1, CSGALNACT1, EOLA1, IL13RA2, SH3GLB2, PCOLCE2, MTA1
